# GENES_CORRELATED_WITH_DOT1L_DEPENDENCY

Organism: Homo sapiens
Source: MSigDB 2026.2.Hs, computational perturbation signatures

Genes correlated with the sensitivity to CRISPR knockdown of gene DOT1L. The procedure to generate this gene set is as follows: we began by generating a CRISPR sensitivity vector using the negative relative cell viability readouts from the DepMap CRISPR screen (release 25Q3, Broad Institute) for gene DOT1L. We aligned this dependency data with DepMap global mRNA expression data (CCLE mRNA, release 25Q3), retaining only the 1,106 cell lines present in both datasets. The overlapping samples were randomly partitioned into a Training Set (66%) and a Test Set (34%). Using an information-theoretic association metric, we quantified the association between the CRISPR dependency target and the mRNA expression of every gene in the training set. This process ranked genes based on how closely their expression aligned with the specific gene DOT1L CRISPR dependency. Subsequently, we performed a gene set optimization procedure. Using varying numbers of the top-ranked genes we constructed candidate gene signatures. We then computed the association of their ssGSEA-derived enrichment scores against the CRISPR target, and identified the gene set size that maximized the association score in the training data. This procedure defined the final genetic perturbation-based gene set for gene DOT1L. Finally, we validated the gene set against the target in the test set to ensure it exceeded a minimum association threshold (0.20).

Members (35):
INTS9 MBTD1 DCK DUSP2 GPATCH11 SETDB2 MSI2 FBXO41 MARS2 MLLT6 TWNK EPB41 GTF3A MYB PARVG IMPDH2 PTGR3 ZNF92 ZBTB33 SLC43A1 MAK16 BLM KBTBD8 SMARCD2 NPRL2
DCAF12 SLC9B1 ZNF589 INPP5B ZC3H8 SLC25A19 RSL24D1 POU2F1 ZNF124 ATP8A1
